Gene set: CPC008 HT29 6H-ncgc00188721-01-10.0
Species: Homo sapiens
Database: Enrichr library LINCS L1000 Chem Pert
Set type: genes differentially expressed after treatment with a drug or compound
Resource: https://clue.io/

Up-regulated or higher (6):
ADRB3, AP1M2, BMP2K, CYP3A43, FOXG1, GATA3

Down-regulated or lower (24):
CAPN9, COCH, CXCR4, DNM1L, FGFR4, HTR3A, IMPDH1, ITCH, ITGA2B, ITPR1, KDM3A, KTN1, LHCGR, MLEC, NPAS2, PGAM1, PLEKHH3, PNLIPRP2, RTN3, TAF6, TALDO1, TANC2, TAX1BP1, ZNF862
